RPN1
Homo sapiens, CM4AI KOLF21J CRISPRi Gene Perturbation Atlas, Harmonizome

Up-regulated genes (327):
ABCA1, ABCA10, ABCB1, ABCC10, ABCG4, ABHD12B, ABHD13, ABI3BP, ACADS, ACAN, ACSM2A, ADAM8, ADCY10, ADCY4, ADNP, AFAP1L2, AGAP2, AGL, AHRR, AK9, AKAP5, ALDH1A1, ALG10B, ALKBH8, ALPK2,
AMH, ANKRD33, ANKRD42, APOM, ARAP1, ARHGEF33, ASB2, ATG4A, ATG9B, ATP7A, ATPSCKMT, BANK1, BBOF1, BCORL1, BIRC5, BTK, BTLA, BTN3A1, C11orf16, C11orf98, C1orf74, C1QL1, C1QTNF2, C1QTNF3, C22orf23,
C22orf39, C2CD4D, C2orf81, C7orf25, C8orf58, CACNA1F, CACNA2D1, CALCR, CAPS, CATSPERT, CCDC106, CCDC14, CCDC183, CCN3, CD27, CD8B, CFAP126, CFAP43, CFAP52, CHAD, CIART, CLC, CLEC4G, CLSTN2, CNDP2,
COL8A2, COL9A1, CRPPA, CTSF, CUBN, DCX, DDX60, DEGS2, DLX3, DNAI3, DNAI7, DNAJC5G, DOLK, DPF3, DPPA2, DUSP18, DUSP2, ECT2L, EIF3K, ELN, EMILIN3, EPHB3, ERVFRD-1, EXOC2, EZH2,
F5, FA2H, FADS3, FAM120A, FAM209A, FAM216B, FAM86B2, FANK1, FARS2, FAT4, FBXO21, FBXO4, FBXW12, FER1L6, FGF1, FIS1, FITM1, FITM2, FKBPL, FSTL1, GABRA2, GAD2, GALNT9, GALNTL6, GALR2,
GCNA, GDA, GFY, GGNBP2, GLB1L2, GNMT, GRIN1, HAAO, HAPLN1, HAPLN4, HIBADH, HIGD1B, HIVEP1, HSD11B1L, HSP90B1, IL12RB2, IL17RC, IL6R, INO80C, IRF5, ISM1, JAKMIP3, KCNE2, KDELR1, KIF19,
KIRREL1, KMT5A, LDLRAD2, LGALS7B, LIMCH1, LINGO1, LMTK1, LOC728743, LOX, LRRC27, LRRC36, LRRC46, LUC7L3, LYST, MAL, MARCHF11, MATK, MBD6, MED1, MED22, MESP1, MFSD6L, MINDY3, MLPH, MMD2,
MMRN2, MPP4, MRO, MSC, MSH4, MTMR11, MUC1, MYH15, MYH3, NAALADL1, NAP1L5, NBEAL2, NBPF19, NCCRP1, NEURL2, NFATC3, NGEF, NKAIN2, NLRP2, NTSR1, NUDT16L1, OAZ3, OLFML2A, OR2A14, OR6A2,
OSMR, OTUB2, OXTR, PABPC4L, PADI4, PAQR6, PCDH12, PCDHA4, PCDHA9, PCDHB10, PDK2, PDK3, PHLDB3, PIN1, PIP4K2C, PIWIL2, PLA2G15, PLAGL1, PLCXD3, PLET1, PLXNA3, POPDC1, PPP1R12B, PPP1R17, PRODH,
PROKR1, PRRG2, PRSS22, PSMD2, PTGDS, PTPRN, PUS3, RAB32, RAB3B, RABGGTA, RAG2, RASD2, RASL11B, RBM43, RCN1, RERGL, RHCG, RLN1, RNF103, RNF128, RORC, RPS3A, RSPO3, RTN4, RUMY1,
SAXO5, SCN3B, SETD1B, SETD4, SETD6, SIK3, SIRPA, SKIDA1, SLC16A8, SLC25A37, SLC26A8, SLC5A2, SLC6A11, SLCO2A1, SLFNL1, SMIM35, SMKR1, SNRNP25, SPATA9, SPIN4, STK31, SYNJ1, SYT13, SYT9, SYVN1,
TACR2, TACSTD2, TBC1D5, TBXA2R, TCEANC, TDRD1, TDRD5, TEDC1, TFCP2L1, TGFB3, THOC1, THPO, TICAM1, TLR2, TMEM187, TMEM190, TMEM225B, TMEM233, TMEM31, TNFAIP6, TP73, TPPP, TRIM58, TSACC, TTC3,
TWIST2, TXK, TXNRD1, ULBP3, UNC80, UPP2, VKORC1, VN1R1, VWC2L, WDR49, WDR90, WNT4, WNT9A, YY2, ZAN, ZIC4, ZNF177, ZNF180, ZNF2, ZNF23, ZNF230, ZNF256, ZNF524, ZNF638, ZNF79,
ZNF865, ZNF98
